Gene set: ebselen-2717
Species: Homo sapiens
Database: Harmonizome dataset CMAP Signatures of Differentially Expressed Genes for Small Molecules
Set type: small molecule perturbation
Association: gene-small molecule associations by differential expression of gene following small molecule perturbation
Measurement: gene expression by microarray

Increased expression (98):
- ABCA2 (ATP binding cassette subfamily A member 2)
- ABCA7 (ATP binding cassette subfamily A member 7)
- ACSF2 (acyl-CoA synthetase family member 2)
- ADD2 (adducin 2)
- ADH7 (alcohol dehydrogenase 7 (class IV), mu or sigma polypeptide)
- AP1M2 (adaptor related protein complex 1 subunit mu 2)
- APOL3 (apolipoprotein L3)
- ARHGEF17 (Rho guanine nucleotide exchange factor 17)
- ATP9A (ATPase phospholipid transporting 9A)
- AURKA (aurora kinase A)
- CAPZB (capping actin protein of muscle Z-line subunit beta)
- CATSPERZ (catsper channel auxiliary subunit zeta)
- CCDC81 (coiled-coil domain containing 81)
- CDH6 (cadherin 6)
- CEMIP2 (cell migration inducing hyaluronidase 2)
- CEP41 (centrosomal protein 41)
- CKMT2 (creatine kinase, mitochondrial 2)
- CLTA (clathrin light chain A)
- COLEC10 (collectin subfamily member 10)
- COPZ2 (coat protein complex I subunit zeta 2)
- DNAH7 (dynein axonemal heavy chain 7)
- DNAJA4 (DnaJ heat shock protein family (Hsp40) member A4)
- DNMBP (dynamin binding protein)
- DPY19L1P1 (DPY19L1 pseudogene 1)
- DUSP7 (dual specificity phosphatase 7)
- ERG28 (ergosterol biosynthesis 28 homolog)
- ETV7 (ETS variant transcription factor 7)
- FAS (Fas cell surface death receptor)
- FBRS (fibrosin)
- FGF4 (fibroblast growth factor 4)
- FGFR1 (fibroblast growth factor receptor 1)
- FOXP3 (forkhead box P3)
- FUT7 (fucosyltransferase 7)
- GABARAPL1 (GABA type A receptor associated protein like 1)
- GABRB2 (gamma-aminobutyric acid type A receptor subunit beta2)
- GAL3ST4 (galactose-3-O-sulfotransferase 4)
- GNRH1 (gonadotropin releasing hormone 1)
- HCN4 (hyperpolarization activated cyclic nucleotide gated potassium channel 4)
- HMOX1 (heme oxygenase 1)
- HNF1A (HNF1 homeobox A)
- HSPA1A (heat shock protein family A (Hsp70) member 1A)
- HSPA2 (heat shock protein family A (Hsp70) member 2)
- HSPA6 (heat shock protein family A (Hsp70) member 6)
- IGL (immunoglobulin lambda locus)
- IL17RC (interleukin 17 receptor C)
- ING2 (inhibitor of growth family member 2)
- IRF5 (interferon regulatory factor 5)
- KAZALD1 (Kazal type serine peptidase inhibitor domain 1)
- KCNJ4 (potassium inwardly rectifying channel subfamily J member 4)
- KMO (kynurenine 3-monooxygenase)
- LAMA4 (laminin subunit alpha 4)
- LAMP1 (lysosome associated membrane protein 1)
- LIMCH1 (LIM and calponin homology domains 1)
- LRRC37BP1 (leucine rich repeat containing 37B pseudogene 1)
- MAMLD1 (mastermind like domain containing 1)
- ME1 (malic enzyme 1)
- MLANA (melan-A)
- MNMIP1 (manchette microtubule inner protein 1)
- MOG (myelin oligodendrocyte glycoprotein)
- MPDZ (multiple PDZ domain crumbs cell polarity complex component)
- MS4A2 (membrane spanning 4-domains A2)
- MX1 (MX dynamin like GTPase 1)
- MYCNOS (MYCN opposite strand)
- NEDD4L (NEDD4 like E3 ubiquitin protein ligase)
- NQO1 (NAD(P)H quinone dehydrogenase 1)
- PCGF2 (polycomb group ring finger 2)
- PDE4DIP (phosphodiesterase 4D interacting protein)
- PIEZO2 (piezo type mechanosensitive ion channel component 2)
- PKNOX2 (PBX/knotted 1 homeobox 2)
- POU3F2 (POU class 3 homeobox 2)
- PPIC (peptidylprolyl isomerase C)
- PRELID3A (PRELI domain containing 3A)
- PRKCE (protein kinase C epsilon)
- PTPRJ (protein tyrosine phosphatase receptor type J)
- RASGRP2 (RAS guanyl releasing protein 2)
- RIMS2 (regulating synaptic membrane exocytosis 2)
- RNF25 (ring finger protein 25)
- SCRG1 (stimulator of chondrogenesis 1)
- SERPINE1 (serpin family E member 1)
- SFRP4 (secreted frizzled related protein 4)
- SIPA1L1 (signal induced proliferation associated 1 like 1)
- SLC10A2 (solute carrier family 10 member 2)
- SLC24A1 (solute carrier family 24 member 1)
- SLC7A8 (solute carrier family 7 member 8)
- SPDEF (SAM pointed domain containing ETS transcription factor)
- SSTR4 (somatostatin receptor 4)
- TBKBP1 (TBK1 binding protein 1)
- TM4SF4 (transmembrane 4 L six family member 4)
- TNFAIP1 (TNF alpha induced protein 1)
- TNKS (tankyrase)
- TSPAN4 (tetraspanin 4)
- TTLL4 (tubulin tyrosine ligase like 4)
- TUBA4B (tubulin alpha 4b)
- WDR55 (WD repeat domain 55)
- WNT2 (Wnt family member 2)
- ZBTB1 (zinc finger and BTB domain containing 1)
- ZNF205 (zinc finger protein 205)
- ZNF280A (zinc finger protein 280A)

Decreased expression (98):
- ZNF667 (zinc finger protein 667)
- RCAN3 (regulator of calcineurin 3)
- CISH (cytokine inducible SH2 containing protein)
- CNR2 (cannabinoid receptor 2)
- IL12RB1 (interleukin 12 receptor subunit beta 1)
- TSC22D4 (TSC22 domain family member 4)
- ARRB1 (arrestin beta 1)
- TRAPPC14 (trafficking protein particle complex subunit 14)
- CFAP44 (cilia and flagella associated protein 44)
- ZBTB39 (zinc finger and BTB domain containing 39)
- OR2F1 (olfactory receptor family 2 subfamily F member 1)
- CLN6 (CLN6 transmembrane ER protein)
- TPCN1 (two pore segment channel 1)
- QPRT (quinolinate phosphoribosyltransferase)
- VASH2 (vasohibin 2)
- NME8 (NME/NM23 family member 8)
- PLD3 (phospholipase D family member 3)
- SEMA3G (semaphorin 3G)
- RAC3 (Rac family small GTPase 3)
- TIAM2 (TIAM Rac1 associated GEF 2)
- FOXN2 (forkhead box N2)
- MEGF8 (multiple EGF like domains 8)
- OXCT2 (3-oxoacid CoA-transferase 2)
- S100A9 (S100 calcium binding protein A9)
- RNF141 (ring finger protein 141)
- SH3GLB2 (SH3 domain containing GRB2 like, endophilin B2)
- PADI2 (peptidyl arginine deiminase 2)
- PPDPF (pancreatic progenitor cell differentiation and proliferation factor)
- TMEM14A (transmembrane protein 14A)
- ZNF219 (zinc finger protein 219)
- P2RY6 (pyrimidinergic receptor P2Y6)
- ZC4H2 (zinc finger C4H2-type containing)
- ZNF76 (zinc finger protein 76)
- TIMP2 (TIMP metallopeptidase inhibitor 2)
- FOXD1 (forkhead box D1)
- ERCC2 (ERCC excision repair 2, TFIIH core complex helicase subunit)
- EIF5A2 (eukaryotic translation initiation factor 5A2)
- LRRK1 (leucine rich repeat kinase 1)
- MAP3K1 (mitogen-activated protein kinase kinase kinase 1)
- CNTLN (centlein)
- AMIGO2 (adhesion molecule with Ig like domain 2)
- ELMO3 (engulfment and cell motility 3)
- CCDC57 (coiled-coil domain containing 57)
- L2HGDH (L-2-hydroxyglutarate dehydrogenase)
- ANKRD36 (ankyrin repeat domain 36)
- ZHX2 (zinc fingers and homeoboxes 2)
- LRP5 (LDL receptor related protein 5)
- MYH15 (myosin heavy chain 15)
- GNG4 (G protein subunit gamma 4)
- LRCH3 (leucine rich repeats and calponin homology domain containing 3)
- VNN2 (vanin 2)
- TBL1Y (transducin beta like 1 Y-linked)
- FURIN (furin, paired basic amino acid cleaving enzyme)
- CYSLTR1 (cysteinyl leukotriene receptor 1)
- RHOBTB2 (Rho related BTB domain containing 2)
- NNAT (neuronatin)
- TRPV1 (transient receptor potential cation channel subfamily V member 1)
- ZNF787 (zinc finger protein 787)
- ARG1 (arginase 1)
- PDE6C (phosphodiesterase 6C)
- H2AC13 (H2A clustered histone 13)
- RAB13 (RAB13, member RAS oncogene family)
- GPR75 (G protein-coupled receptor 75)
- ZBTB48 (zinc finger and BTB domain containing 48)
- CRYGC (crystallin gamma C)
- MVP (major vault protein)
- NAG18
- KHDRBS3 (KH RNA binding domain containing, signal transduction associated 3)
- TIMM50 (translocase of inner mitochondrial membrane 50)
- ARMCX4 (armadillo repeat containing X-linked 4)
- CTSV (cathepsin V)
- TGM5 (transglutaminase 5)
- HDAC7 (histone deacetylase 7)
- CCDC85C (coiled-coil domain containing 85C)
- TMEM120B (transmembrane protein 120B)
- INF2 (inverted formin 2)
- PDK4 (pyruvate dehydrogenase kinase 4)
- CHST7 (carbohydrate sulfotransferase 7)
- ZNF574 (zinc finger protein 574)
- GRPR (gastrin releasing peptide receptor)
- TERT (telomerase reverse transcriptase)
- ABCA5 (ATP binding cassette subfamily A member 5)
- PDE12 (phosphodiesterase 12)
- CCL4 (C-C motif chemokine ligand 4)
- USP6NL (USP6 N-terminal like)
- LTC4S (leukotriene C4 synthase)
- KIF17 (kinesin family member 17)
- RANBP17 (RAN binding protein 17)
- PDGFD (platelet derived growth factor D)
- RAB5B (RAB5B, member RAS oncogene family)
- JUP (junction plakoglobin)
- NEUROD4 (neuronal differentiation 4)
- GCH1 (GTP cyclohydrolase 1)
- SLC2A9 (solute carrier family 2 member 9)
- SULT1B1 (sulfotransferase family 1B member 1)
- PCDHGB5 (protocadherin gamma subfamily B, 5)
- SIK1 (salt inducible kinase 1)
- MTMR12 (myotubularin related protein 12)
